# UK 356618

Organism: Homo sapiens
Source: Harmonizome dataset DeepCoverMOA Drug Mechanisms of Action
Set type: drug perturbation
Association: gene-small molecule associations by differential expression of gene following small molecule perturbation
Measurement: protein expression by mass spectrometry

High expression (100):
- COL18A1 (collagen type XVIII alpha 1 chain)
- CYBA (cytochrome b-245 alpha chain)
- COL12A1 (collagen type XII alpha 1 chain)
- C18orf32 (chromosome 18 open reading frame 32)
- ABHD3 (abhydrolase domain containing 3, phospholipase)
- RNF19A (ring finger protein 19A, RBR E3 ubiquitin protein ligase)
- CHAC1 (ChaC glutathione specific gamma-glutamylcyclotransferase 1)
- TNFRSF10B (TNF receptor superfamily member 10b)
- OSGIN1 (oxidative stress induced growth inhibitor 1)
- JUN (Jun proto-oncogene, AP-1 transcription factor subunit)
- GDF15 (growth differentiation factor 15)
- COL13A1 (collagen type XIII alpha 1 chain)
- PRELID3B (PRELI domain containing 3B)
- SREBF1 (sterol regulatory element binding transcription factor 1)
- TMEM263 (transmembrane protein 263)
- SLC7A11 (solute carrier family 7 member 11)
- SYNE4 (spectrin repeat containing nuclear envelope family member 4)
- KIAA1217 (KIAA1217)
- HMOX1 (heme oxygenase 1)
- NRP1 (neuropilin 1)
- BSDC1 (BSD domain containing 1)
- USP19 (ubiquitin specific peptidase 19)
- TNFSF9 (TNF superfamily member 9)
- TEP1 (telomerase associated protein 1)
- SERPINE1 (serpin family E member 1)
- SEC11C (SEC11 homolog C, signal peptidase complex subunit)
- F5 (coagulation factor V)
- KLHL20 (kelch like family member 20)
- LAMC2 (laminin subunit gamma 2)
- ATF6B (activating transcription factor 6 beta)
- BTBD3 (BTB domain containing 3)
- OSBPL7 (oxysterol binding protein like 7)
- NAIF1 (nuclear apoptosis inducing factor 1)
- B4GALT4 (beta-1,4-galactosyltransferase 4)
- CDKN1A (cyclin dependent kinase inhibitor 1A)
- SLFN5 (schlafen family member 5)
- PRG4 (proteoglycan 4)
- HID1 (HID1 domain containing)
- NIBAN1 (niban apoptosis regulator 1)
- PLEK (pleckstrin)
- FAM241B (family with sequence similarity 241 member B)
- F13A1 (coagulation factor XIII A chain)
- STC2 (stanniocalcin 2)
- TMEM59 (transmembrane protein 59)
- VTN (vitronectin)
- CTHRC1 (collagen triple helix repeat containing 1)
- FLYWCH1 (FLYWCH-type zinc finger 1)
- ALAS1 (5'-aminolevulinate synthase 1)
- TPBG (trophoblast glycoprotein)
- APOE (apolipoprotein E)
- IFRD1 (interferon related developmental regulator 1)
- NDRG1 (N-myc downstream regulated 1)
- PCDH1 (protocadherin 1)
- ATP6V0D1 (ATPase H+ transporting V0 subunit d1)
- GLRX (glutaredoxin)
- IL10RB (interleukin 10 receptor subunit beta)
- TRAF3IP2 (TRAF3 interacting protein 2)
- CBR1 (carbonyl reductase 1)
- IER2 (immediate early response 2)
- FBXW2 (F-box and WD repeat domain containing 2)
- NKAPD1 (NKAP domain containing 1)
- SMPD1 (sphingomyelin phosphodiesterase 1)
- PHF1 (PHD finger protein 1)
- CHPF (chondroitin polymerizing factor)
- DECR2 (2,4-dienoyl-CoA reductase 2)
- F2 (coagulation factor II, thrombin)
- PRNP (prion protein (Kanno blood group))
- TCP11L1 (t-complex 11 like 1)
- TMUB1 (transmembrane and ubiquitin like domain containing 1)
- PGPEP1 (pyroglutamyl-peptidase I)
- UPP1 (uridine phosphorylase 1)
- IFNGR1 (interferon gamma receptor 1)
- ZNF655 (zinc finger protein 655)
- RBCK1 (RANBP2-type and C3HC4-type zinc finger containing 1)
- HSPA13 (heat shock protein family A (Hsp70) member 13)
- MMP15 (matrix metallopeptidase 15)
- R3HDM4 (R3H domain containing 4)
- FAT1 (FAT atypical cadherin 1)
- TMEM242 (transmembrane protein 242)
- TPPP (tubulin polymerization promoting protein)
- SPSB3 (splA/ryanodine receptor domain and SOCS box containing 3)
- ADGRG1 (adhesion G protein-coupled receptor G1)
- PLEKHG1 (pleckstrin homology and RhoGEF domain containing G1)
- KDELR1 (KDEL endoplasmic reticulum protein retention receptor 1)
- PLSCR3 (phospholipid scramblase 3)
- IREB2 (iron responsive element binding protein 2)
- LAMB3 (laminin subunit beta 3)
- CORO2B (coronin 2B)
- SEC24D (SEC24 homolog D, COPII component)
- TSPYL2 (TSPY like 2)
- RBKS (ribokinase)
- PCK2 (phosphoenolpyruvate carboxykinase 2, mitochondrial)
- MFAP3 (microfibril associated protein 3)
- AREG (amphiregulin)
- TTC3 (tetratricopeptide repeat domain 3)
- HPX (hemopexin)
- FZD6 (frizzled class receptor 6)
- CCDC158 (coiled-coil domain containing 158)
- ATF3 (activating transcription factor 3)
- F2RL1 (F2R like trypsin receptor 1)

Low expression (99):
PIP, RGN, ZSCAN32, ENO1, AKAP6, ACTBL2, SAYSD1, TTLL4, NOLC1, MED22, SLC38A12, AMPD1, ZGRF1, ALG3, GALNT18, QSOX2, NFKBIE, RAB36, SLC61A1, NTHL1, HMGCR, FBXL16, MSMO1, NFE2L3, DENND4B,
PCSK9, STYK1, BCAM, CCDC85B, PLK1, TOR3A, METTL17, CYP24A1, DDX11, TMC5, ISCA2, CACNB3, SRSF9, DDX12P, ZIC2, PNKD, ENDOG, CENPM, MAX, GPN3, FAM117A, PLIN2, LRRC8B, GMNN, TUBAL3,
ADAT2, ZFAND6, STOM, SUV39H1, TGOLN2, HYLS1, ZNF608, JPT2, UNC5B, FBRSL1, TIGD5, TMEM219, ABHD17C, IFFO1, SQLE, GCH1, MZT2A, ZNF320, BMP4, ZUP1, EIF1AD, GRHL1, BACH2, SLC29A2, NF1,
FOXM1, TBCA, RRM2, FBXO5, ALOXE3, TACC3, TRNP1, SYN2, GPX4, PSRC1, CDC20, SACK1D, FUNDC1, LARGE2, DNAJB5, CEP70, GFER, RRN3, NEK6, SPRED1, SCD, BUB1, CCNB1, BDNF

Link: https://pubchem.ncbi.nlm.nih.gov/compound/10370504
